# TBC1D16

Organism: Homo sapiens
Source: Harmonizome dataset LINCS L1000 CMAP CRISPR Knockout Consensus Signatures
Set type: gene perturbation
Association: gene-gene associations by differential expression of gene A following perturbation of gene B
Measurement: gene expression by L1000 assay

TBC1 domain family, member 16.  (NCBI Entrez Gene Database, 125058)

Increased expression (250):
SLPI, GAPDH, IFI27, GNAS, MX1, LCN2, AKR1C3, IFIT1, AKR1C2, AKR1C1, LGALS3BP, IFI44L, AQP3, AMDHD2, IFI44, IFI6, CASP10, ISG15, MX2, KLK11, A2M, C3, TNFSF10, KRT14, IFITM1,
AKR1B10, OAS1, IFIT3, SCGB2A1, TGFBR2, HSPA1A, INAVA, KRT6A, QPRT, CCL20, OAS3, ASS1, MAFB, KRT15, APOD, SCPEP1, PKD1P1, CFB, MUC16, EMP1, LAMB3, COL1A1, CP, GLOD4, SPINK1,
SMAD7, MFAP5, MEIS1, HSPA6, MVP, ITGB4, CXCL8, PTP4A3, GADD45A, OAS2, TM4SF1, COL15A1, EGFL6, PI3, HOXB2, MSX1, KLK10, OXTR, AFP, NEAT1, IGFBP2, SELENOP, CLEC2B, COL6A3, S100A9,
TGFBR3, SERPINB2, SPARCL1, ITGA6, SERPINA5, FGG, MDK, MMP10, CYBA, FNDC3B, KRT6B, NPIPA1, XAF1, AKR1B1, MARCKS, RIGI, FBLN2, PERP, GSN, RAMP1, ROBO1, BST2, ATP6V0E1, JMJD6, PTCH1,
RSAD2, FCGBP, TICAM1, ETV5, PLAT, IDH1, IGFBP5, LRIG1, KRT17, IFITM3, ITIH5, IER5, LIPG, TPST1, TRIM29, RBM34, AGAP1, FGB, FMOD, KLK6, PLTP, HSPH1, ECM1, SYNE3, POU2AF1,
FGFBP1, CEACAM1, SERPINB5, STK38, SNX11, GPC3, COL3A1, SPTBN1, TRIM22, MMP1, ZC3H12A, GCNT3, IKBKE, COL6A2, IFI16, RBMS1, CDK5RAP3, NRCAM, ST6GAL1, PIM1, COL4A5, IFITM2, MBD2, RBCK1, ITM2C,
CBX1, MGLL, SOX4, SCD5, LGR5, RGS16, HMOX1, CD74, FBLN1, MGP, KRT16, CLCN7, CXADR, CTSA, SFN, AEBP1, S100A7, CTSV, SPRR2B, LY6E, RFX5, HERC6, HLA-B, CTSD, KRT5,
EXOC7, S100A11, DNAJA1, LGALS9, GABRP, MUC5B, GOLGA8A, RGS5, SQSTM1, LAMA2, MFAP4, PNN, CEACAM6, NCOR2, SULT1A1, KLF5, CLTB, CTSK, RHBDF2, CRABP2, C1S, SAMD9, GRIA2, PLAAT4, PHF11,
MZB1, CSRP2, ARID4B, ALDH1A1, ISG20, ARID5B, STK25, ARHGEF3, DNAJC2, PCDH9, HIGD2A, LARP1, EIF6, CDKN1A, USP18, XIC, FOLR1, F3, UBE2L6, SULT1A2, CEL, ZFHX4, SERPINB4, APOA1, SOX17,
SCGB1D2, NCF4, ENAH, IFIH1, CCN2, ZNF423, NEU1, PLXNA1, PEG3, PRAME, TXN, EFNA1, SPON1, DUSP7, CD14, NPDC1, AHNAK2, UAP1L1, LSS, ADAR, LYPD1, SLAMF1, PODXL, HMGCS1, ITPKB

Decreased expression (249):
CXCL9, LYZ, CEP15, PTK2, ZBTB18, HBB, NTS, CTNND1, GPR183, EREG, DCXR, LSM5, DNAJA3, CHEK2, AKR7A2, PRKACB, CXCL13, NNMT, KIF20A, THBD, ARHGAP29, AKR7A3, NUSAP1, OCRL, TBC1D9,
HSD11B1, TMEM158, CXCL12, ABHD10, APOBEC3B, QKI, RAB13, ZNF586, THAP10, MYBL1, NMU, FCER1A, P3H2, TMEM38B, CCNA2, MB, MICAL2, PPP2R3C, CD40, PAPSS2, PCLO, ARMCX2, MYCL, ASNS, TSPAN13,
PRPS2, VCAM1, CDC20, ADSL, AXL, TRMT5, DSE, AIMP1, DCK, BANK1, CCNE2, MAD2L1, ERI2, RLIG1, H2AZ2, CA2, SELL, NR4A2, NANOG, HMGB2, BIRC5, ZNF331, PRKAR2B, OIP5, GATM,
COPS4, ERLIN2, TSPYL5, YME1L1, GCA, ADIRF, SLC25A46, ERAP1, NEBL, TMSB15A, NMT2, RCN2, IGSF6, TPM4, CSTF2T, HSDL2, AHI1, RAB20, H1-0, MOCOS, GATA6, CLU, SLC22A4, ATP8A1, PDP1,
CBR4, PDE4B, IL13RA1, DOP1B, LXN, SHTN1, CD1E, EPB41L4B, NEK2, SLC25A14, DEPDC1, CCR7, ELOVL6, ATP10D, SPCS3, MOCS2, PRC1, FBXO3, SPINT2, SNU13, OSBPL8, BICC1, UAP1, PLEKHF2, COL4A3,
PJA2, NFE2L2, CLEC4A, CD2, IMPA2, ADGRG6, ZNF175, HADHA, ENPP4, TBC1D15, IMPACT, TREM1, ZBTB20, PIMREG, SPC25, SLC17A3, COQ2, UGCG, GRAMD1C, ZNF226, HS3ST1, CPB1, UBE2D3, GNPTAB, IL7R,
SLC30A9, TAGLN2, SLC25A17, CST6, FAM13A, SEC23A, CEP70, GINS2, MIOS, H2AX, COMMD8, PRUNE1, BTBD1, SMCO4, MARCHF3, HAL, SCNN1A, H2AZ1, SLC35A3, KDM5D, ANXA10, EEF1E1, ZBED8, CNTNAP2, PHTF2,
AGPAT5, EHHADH, DIXDC1, ECHDC3, RTN1, SKAP2, SLC3A1, FLT3, ALCAM, LANCL1, COMMD10, SLC27A2, CAV2, TMX1, JADE1, UBE2N, CITED2, CST3, GINS1, FCN3, MCUB, FRY, PPP1R3C, LEPR, BDNF,
SLC4A1, MARCHF1, PPP1CB, JOSD1, DLGAP5, DET1, AMD1, EIF4E, NAT1, FOXJ2, NRGN, SLC25A15, PBX1, LTA4H, IFT46, NAE1, NLRP2, TMEM14B, ENPP1, UFSP2, PKIG, TMED7, RPS5, SULT1B1, RNASE6,
PAK1, AP3S1, TSC22D1, RMI1, CDH1, MAP3K5, WDR41, MRPL40, EEF1AKMT3, ETFA, RNF128, CYFIP1, RADX, ID1, SSX2IP, ORC4, ACO1, NIPSNAP2, SEPHS1, ZNF239, RAD23B, HMGN4, ALDH6A1, MRPL57

Link: https://ncbi.nlm.nih.gov/gene/125058
